# Verapamil_SW 900

Organism: Homo sapiens
Source: Harmonizome dataset Tahoe Therapeutics Tahoe 100M Perturbation Atlas
Set type: drug perturbation
Association: gene-drug perturbation associations by differential expression of gene following drug perturbation
Measurement: gene expression by RNA-seq

Verapamil perturbation in SW 900 cell line (Tahoe Therapeutics)

Increased expression (100):
NAMPT, HIF1A, GAPDH, ITGA2, CD109, UBR5, ABCA1, PLOD2, MAP4K4, GOLGA4, FAM13A, KMT2C, NDRG1, BIRC6, WAC, YME1L1, RNF145, NPM1, CCNL1, P4HA1, SUCO, COG5, ELL2, ZNF292, HELZ,
WDR26, ACBD3, NEK7, TXNIP, ADAM17, P4HB, FNDC3B, KDM3A, BCLAF1, RTN4, TFG, TM9SF3, PTGS2, EIF2AK3, AKAP9, ITGB1, RAB1A, CALU, NUP58, SPRED2, KMT2E, SEC23A, DLG1, SRP54, YAP1,
MAP3K2, ZC3H11A, UBE2K, OGA, CORO1C, RAB6A, DNAJC3, PTK2, NR3C1, UBE2H, SNX13, ATP2B1, ANKRD28, MXI1, PELO, IL6ST, TENT2, CDC73, MCTP2, HSP90AB1, PTPN14, SEC31A, PAFAH1B1, TXNRD1, TBL1XR1,
ERRFI1, RB1CC1, NBAS, VAPA, ARID4B, KDM6A, LCORL, XPO1, CLINT1, CHD1, CPEB2, GPRC5A, PCBP2, RAB5A, SQSTM1, TPR, RBPJ, AFDN, TBK1, EWSR1, RAB8B, SMYD3, UBE2E3, RUNX1, ZFAND3

Decreased expression (100):
- NRG1 (neuregulin 1)
- FN1 (fibronectin 1)
- HMGA2 (high mobility group AT-hook 2)
- CYP1B1 (cytochrome P450 family 1 subfamily B member 1)
- GLIS3 (GLIS family zinc finger 3)
- TMSB4X (thymosin beta 4 X-linked)
- HLA-B (major histocompatibility complex, class I, B)
- ITGA1 (integrin subunit alpha 1)
- TMSB10 (thymosin beta 10)
- PHLDA1 (pleckstrin homology like domain family A member 1)
- IFI27 (interferon alpha inducible protein 27)
- TPT1 (tumor protein, translationally-controlled 1)
- S100A6 (S100 calcium binding protein A6)
- DNAH5 (dynein axonemal heavy chain 5)
- INTS6 (integrator complex subunit 6)
- VIM (vimentin)
- SLC5A3 (solute carrier family 5 member 3)
- TNS3 (tensin 3)
- SOX4 (SRY-box transcription factor 4)
- STC2 (stanniocalcin 2)
- SYT1 (synaptotagmin 1)
- B2M (beta-2-microglobulin)
- PALLD (palladin, cytoskeletal associated protein)
- SERPINE2 (serpin family E member 2)
- CXCL8 (C-X-C motif chemokine ligand 8)
- RPL35A (ribosomal protein L35a)
- MT2A (metallothionein 2A)
- MRPS6 (mitochondrial ribosomal protein S6)
- ABR (ABR activator of RhoGEF and GTPase)
- OXR1 (oxidation resistance 1)
- LMNA (lamin A/C)
- EFNA5 (ephrin A5)
- GBE1 (1,4-alpha-glucan branching enzyme 1)
- ACTG1 (actin gamma 1)
- SAMD4A (sterile alpha motif domain containing 4A)
- RPL34 (ribosomal protein L34)
- TENM4 (teneurin transmembrane protein 4)
- SLC35F3 (solute carrier family 35 member F3)
- AEBP2 (AE binding protein 2)
- RPL38 (ribosomal protein L38)
- CALM2 (calmodulin 2)
- SMAD3 (SMAD family member 3)
- CADM1 (cell adhesion molecule 1)
- LOXL2 (lysyl oxidase like 2)
- AKAP12 (A-kinase anchoring protein 12)
- MAML2 (mastermind like transcriptional coactivator 2)
- FBN1 (fibrillin 1)
- IER3 (immediate early response 3)
- CALR (calreticulin)
- AHNAK (AHNAK nucleoprotein)
- LOX (lysyl oxidase)
- RPS8 (ribosomal protein S8)
- MARCKS (myristoylated alanine rich protein kinase C substrate)
- TBC1D22A (TBC1 domain family member 22A)
- SFRP1 (secreted frizzled related protein 1)
- SCD (stearoyl-CoA desaturase)
- MKI67 (marker of proliferation Ki-67)
- FOSB (FosB proto-oncogene, AP-1 transcription factor subunit)
- FAM20C (FAM20C golgi associated secretory pathway kinase)
- ATP1B1 (ATPase Na+/K+ transporting subunit beta 1)
- TAGLN2 (transgelin 2)
- N4BP2L2 (NEDD4 binding protein 2 like 2)
- TSHZ2 (teashirt zinc finger homeobox 2)
- RPS24 (ribosomal protein S24)
- ARF1 (ARF GTPase 1)
- ADAM8 (ADAM metallopeptidase domain 8)
- CTSD (cathepsin D)
- AOPEP (aminopeptidase O (putative))
- CNIH3 (cornichon family AMPA receptor auxiliary protein 3)
- TM4SF1 (transmembrane 4 L six family member 1)
- AHRR (aryl hydrocarbon receptor repressor)
- RPS21 (ribosomal protein S21)
- TFPI (tissue factor pathway inhibitor)
- TFPI2 (tissue factor pathway inhibitor 2)
- IMMP2L (inner mitochondrial membrane peptidase subunit 2)
- IL6 (interleukin 6)
- TGFB1 (transforming growth factor beta 1)
- MCL1 (MCL1 apoptosis regulator, BCL2 family member)
- GNAS (GNAS complex locus)
- HSP90B1 (heat shock protein 90 beta family member 1)
- S100A10 (S100 calcium binding protein A10)
- IFI44L (interferon induced protein 44 like)
- KCNQ5 (potassium voltage-gated channel subfamily Q member 5)
- PLCB1 (phospholipase C beta 1)
- LIMCH1 (LIM and calponin homology domains 1)
- IGFBP3 (insulin like growth factor binding protein 3)
- LOC102724023 (glutamine amidotransferase class 1 domain containing 3B)
- SOX5 (SRY-box transcription factor 5)
- RPL26 (ribosomal protein L26)
- RIN2 (Ras and Rab interactor 2)
- VAC14 (VAC14 component of PIKFYVE complex)
- PRH1 (proline rich protein HaeIII subfamily 1)
- PTMA (prothymosin alpha)
- NSD2 (nuclear receptor binding SET domain protein 2)
- PLEC (plectin)
- TNFAIP2 (TNF alpha induced protein 2)
- SYNE2 (spectrin repeat containing nuclear envelope protein 2)
- NTN4 (netrin 4)
- FAM107B (family with sequence similarity 107 member B)
- RNF213 (ring finger protein 213)
